BRD-K29395450_PIK-93_HS578T_24_h_3.33_um
Homo sapiens, Harmonizome dataset LINCS L1000 CMAP Signatures of Differentially Expressed Genes for Small Molecules

Set type: small molecule perturbation
Association: gene-small molecule associations by differential expression of gene following small molecule perturbation
Measurement: gene expression by L1000 assay

Increased expression (63):
1060P11.3, AKR1C3, ANK2, ANK3, APOB, APOD, BANK1, C14orf132, CLU, COL4A5, DDIT3, DEPTOR, DKK3, DLK1, DUSP22, DUSP6, EEF1A2, EVI2A, FBN1, FGF13, FN1, FOXO4, GAGE3, GATA3, GLRX,
GOLGA8A, GPC3, GSTM3, HADHA, HEPH, IQGAP1, KCNMA1, LAMA2, LPAR1, LTBP1, MAP1LC3B, MT1M, NBPF10, P2RX5, PAN2, PEG3, PIK3IP1, PLPP3, PROM1, S100P, SCD5, SCG5, SELENOP, SEMA3C, SNCA,
SNHG32, SPAG4, SPOCK1, SRPX, STX1A, SYT1, TFF1, TIMM9, TNC, TOP1, TXNIP, WASHC4, WNT5A

Decreased expression (28):
- RGS1 (regulator of G protein signaling 1)
- SMCO4 (single-pass membrane protein with coiled-coil domains 4)
- LIG1 (DNA ligase 1)
- LAMP3 (lysosome associated membrane protein 3)
- PRKCH (protein kinase C eta)
- ASCC3 (activating signal cointegrator 1 complex subunit 3)
- ACTN1 (actinin alpha 1)
- GALE (UDP-galactose-4-epimerase)
- IGL (immunoglobulin lambda locus)
- ALCAM (activated leukocyte cell adhesion molecule)
- AQP3 (aquaporin 3 (Gill blood group))
- IGKC (immunoglobulin kappa constant)
- H4C3 (H4 clustered histone 3)
- CXCL9 (C-X-C motif chemokine ligand 9)
- GBP1 (guanylate binding protein 1)
- KIFBP (kinesin family binding protein)
- NET1 (neuroepithelial cell transforming 1)
- BIRC2 (baculoviral IAP repeat containing 2)
- CYB5A (cytochrome b5 type A)
- RFC2 (replication factor C subunit 2)
- FEN1 (flap structure-specific endonuclease 1)
- CXCL10 (C-X-C motif chemokine ligand 10)
- KLK11 (kallikrein related peptidase 11)
- PDLIM5 (PDZ and LIM domain 5)
- SLC27A2 (solute carrier family 27 member 2)
- ANXA3 (annexin A3)
- TUBB4B (tubulin beta 4B class IVb)
- CRK (CRK proto-oncogene, adaptor protein)
